Gene list: c-Kit-IN-1_NCI-H2030
Species: Homo sapiens
Database: Harmonizome dataset Tahoe Therapeutics Tahoe 100M Perturbation Atlas
Description: c-Kit-IN-1 perturbation in NCI-H2030 cell line (Tahoe Therapeutics)
Set type: drug perturbation
Association: gene-drug perturbation associations by differential expression of gene following drug perturbation
Measurement: gene expression by RNA-seq

Increased expression (100):
- MT2A (metallothionein 2A)
- ROBO2 (roundabout guidance receptor 2)
- ZFAND3 (zinc finger AN1-type containing 3)
- PDE4D (phosphodiesterase 4D)
- GBE1 (1,4-alpha-glucan branching enzyme 1)
- COG5 (component of oligomeric golgi complex 5)
- SAMD4A (sterile alpha motif domain containing 4A)
- PLOD2 (procollagen-lysine,2-oxoglutarate 5-dioxygenase 2)
- DST (dystonin)
- PM20D1 (peptidase M20 domain containing 1)
- SPAG9 (sperm associated antigen 9)
- PRRC2C (proline rich coiled-coil 2C)
- PFDN2 (prefoldin subunit 2)
- ITGB1 (integrin subunit beta 1)
- SLC7A11 (solute carrier family 7 member 11)
- WWOX (WW domain containing oxidoreductase)
- HIVEP2 (HIVEP zinc finger 2)
- GOLGA4 (golgin A4)
- PTK2 (protein tyrosine kinase 2)
- WDR43 (WD repeat domain 43)
- GARS1 (glycyl-tRNA synthetase 1)
- USP34 (ubiquitin specific peptidase 34)
- CXCL8 (C-X-C motif chemokine ligand 8)
- CDKAL1 (CDKAL1 threonylcarbamoyladenosine tRNA methylthiotransferase)
- NBAS (NBAS subunit of NRZ tethering complex)
- FNDC3B (fibronectin type III domain containing 3B)
- TNPO1 (transportin 1)
- OLA1 (Obg like ATPase 1)
- ANKRD11 (ankyrin repeat domain 11)
- BIRC3 (baculoviral IAP repeat containing 3)
- ZEB1 (zinc finger E-box binding homeobox 1)
- PRKDC (protein kinase, DNA-activated, catalytic subunit)
- NCKAP1 (NCK associated protein 1)
- NUP58 (nucleoporin 58)
- MEMO1 (mediator of cell motility 1)
- GPHN (gephyrin)
- ADAM17 (ADAM metallopeptidase domain 17)
- NAV3 (neuron navigator 3)
- CHD1 (chromodomain helicase DNA binding protein 1)
- CDC42BPA (CDC42 binding protein kinase alpha)
- HSPA5 (heat shock protein family A (Hsp70) member 5)
- NHSL1 (NHS like 1)
- ANK2 (ankyrin 2)
- MGAT5 (alpha-1,6-mannosylglycoprotein 6-beta-N-acetylglucosaminyltransferase)
- BRD2 (bromodomain containing 2)
- HNRNPU (heterogeneous nuclear ribonucleoprotein U)
- RPTOR (regulatory associated protein of MTOR complex 1)
- MAP1B (microtubule associated protein 1B)
- GLS2 (glutaminase 2)
- SEMA3C (semaphorin 3C)
- DNAJC1 (DnaJ heat shock protein family (Hsp40) member C1)
- TFPI2 (tissue factor pathway inhibitor 2)
- PPP6R3 (protein phosphatase 6 regulatory subunit 3)
- TARS1 (threonyl-tRNA synthetase 1)
- AP3B1 (adaptor related protein complex 3 subunit beta 1)
- RPS19 (ribosomal protein S19)
- IMMP2L (inner mitochondrial membrane peptidase subunit 2)
- BTAF1 (B-TFIID TATA-box binding protein associated factor 1)
- RAB6A (RAB6A, member RAS oncogene family)
- TRAF3 (TNF receptor associated factor 3)
- KPNB1 (karyopherin subunit beta 1)
- NFKB1 (nuclear factor kappa B subunit 1)
- CREB5 (cAMP responsive element binding protein 5)
- ABTB2 (ankyrin repeat and BTB domain containing 2)
- MARK3 (microtubule affinity regulating kinase 3)
- PSME4 (proteasome activator subunit 4)
- SFPQ (splicing factor proline and glutamine rich)
- NPTN (neuroplastin)
- ATP11A (ATPase phospholipid transporting 11A)
- RAB3GAP1 (RAB3 GTPase activating protein catalytic subunit 1)
- PRKCE (protein kinase C epsilon)
- NAMPT (nicotinamide phosphoribosyltransferase)
- FNIP1 (folliculin interacting protein 1)
- PSMD11 (proteasome 26S subunit, non-ATPase 11)
- CDC73 (cell division cycle 73)
- PUM2 (pumilio RNA binding family member 2)
- TRPM7 (transient receptor potential cation channel subfamily M member 7)
- RLF (RLF zinc finger)
- TFRC (transferrin receptor)
- ATP13A3 (ATPase 13A3)
- TSC22D2 (TSC22 domain family member 2)
- STK4 (serine/threonine kinase 4)
- MARCHF6 (membrane associated ring-CH-type finger 6)
- CFLAR (CASP8 and FADD like apoptosis regulator)
- ZSWIM6 (zinc finger SWIM-type containing 6)
- SND1 (staphylococcal nuclease and tudor domain containing 1)
- XRCC5 (X-ray repair cross complementing 5)
- GPATCH2L (G-patch domain containing 2 like)
- VTI1A (vesicle transport through interaction with t-SNAREs 1A)
- YTHDF3 (YTH N6-methyladenosine RNA binding protein F3)
- PPP2R2A (protein phosphatase 2 regulatory subunit Balpha)
- ASPH (aspartate beta-hydroxylase)
- SLC7A5 (solute carrier family 7 member 5)
- USP36 (ubiquitin specific peptidase 36)
- PCNX1 (pecanex 1)
- EIF3H (eukaryotic translation initiation factor 3 subunit H)
- PTPRM (protein tyrosine phosphatase receptor type M)
- SOD2 (superoxide dismutase 2)
- MNAT1 (MNAT1 component of CDK activating kinase)
- MCL1 (MCL1 apoptosis regulator, BCL2 family member)

Decreased expression (100):
VIM, GAPDH, HSP90AA1, SLC38A2, IGF2, ERBIN, GPRC5A, HDAC9, PKM, MKLN1, CITED2, POTEF, TXNRD1, PABPC1, UBASH3B, S100A6, UTRN, RICTOR, CRIM1, FGB, SRGAP1, PTMA, TNRC6B, PPP3CA, TBC1D8,
MAML3, TMSB10, ACTG1, CSGALNACT1, LDHA, BICC1, NEGR1, PRR16, SLC2A3, MAP1LC3B, RHOA, ARHGEF28, TPM4, AHR, CHN1, TBL1XR1, MAP3K5, DOCK4, MYOF, BASP1, RPS4Y1, PLS3, RPL19, SVIL, PARD3,
EFNA5, KYNU, BNIP3L, TOP2A, MBNL1, EEF2, TAGLN2, IGFBP4, FAM107B, FTH1, IST1, APP, HNRNPC, ARHGAP29, PAWR, FBXL20, BHLHE40, RERE, RPS6, SCD, RPL13A, NTN4, RPS8, NQO1, PYGL,
KDM5B, KAT6B, YBX1, HMGA1, THSD4, SEMA3A, DOCK5, HBP1, SRGN, CCN2, TMEM123, MORF4L1, SMURF2, IGFBP3, OSBPL9, ECT2, NEBL, DDAH1, RPL8, MITF, NCEH1, RPS27A, DENND5B, AKAP13, CAVIN1
